LJP007 MCF7 24H-DCC-2036-10
Homo sapiens, Enrichr library LINCS L1000 Chem Pert

Set type: genes differentially expressed after treatment with a drug or compound
Resource: https://clue.io/

Up-regulated or higher (150):
ADD3, ADGRF5, ADH1B, ALDH1A3, ALDH2, ALDH5A1, ALDOA, AQP1, AREG, ARPP19, ARPP21, ASAH1, ASPN, BCHE, BTG3, BTN3A2, CADM1, CCND2, CCR5, CERS6, CFI, CILP, CKB, CLEC2B, COL4A5,
COL5A2, COTL1, CPM, CTTN, CXADR, CXCL10, CXCL8, CXCL9, DCLK1, DDAH1, DDHD2, DEGS1, ECM1, EFEMP1, EFNB2, EGFL6, EGR1, ENC1, EPCAM, EPHX1, EREG, EXPH5, FAM171A1, FAP, FBLN1,
FBXO11, FCN1, FHL1, G0S2, GABARAPL1, GBP1, GDF15, GPM6A, GPX1, GRN, GUCY1B1, HLA-C, HLA-DQA1, HLA-DQB1, HLA-E, HLA-F, HMGN5, HSD17B6, HSPA13, IDO1, IFITM1, IFITM2, IFITM3, IGF1, IGFBP7,
IL6ST, IL7R, KCNAB1, KLF9, LAMC1, LAMP3, LCN2, LEF1, LIMS1, LYN, MAOA, MAOB, MEIS2, METRN, MFAP5, MIR22HG, MSX1, MT1E, MT1X, NR4A2, NRGN, NRIP1, PCP4, PDE8B, PDK4,
PDZD8, PLA2G2A, PLEKHB1, PPBP, PRKACB, PRKAR2B, PRR7, PSMB8, PTGS1, RBP4, RGS4, RTN1, SAT1, SCGB2A1, SCGB2A2, SCNN1A, SELENOP, SERPINA1, SESN1, SFN, SFRP4, SH3BGR, SLC16A1, SLC2A3, SLC39A8,
SORBS1, SPARCL1, SPON1, SSB, SSX2IP, STC1, TCF7, TFPI2, TKTL1, TMEM158, TMSB15A, TNNT1, TRA2A, TRAC, TTC3, TWF1, UCHL1, VCAN, VLDLR, VTCN1, WSB1, XAF1, XIST, ZBTB43, ZNF331

Down-regulated or lower (76):
MREG, TBP, GLOD4, STIP1, ERG, RXYLT1, APEX1, NUP88, ATMIN, PCNA, TSKU, RPS4Y1, TNS3, RBBP4, PCMT1, OPN3, JCHAIN, FBP1, GRWD1, ARHGEF18, FCGBP, BAMBI, MGP, VCAM1, JMJD6,
HLA-DPA1, HSPA8, G3BP1, NOP56, BAG3, SCAND1, UGT2B28, ABCF3, ARMCX6, GINS1, SPINK1, KCNN4, HPGD, CRNKL1, KRT7, AMDHD2, PXMP2, DNAJB1, POLG2, EIF5, TXLNA, POLE2, C2CD5, HEATR1, PFKP,
CDC25B, TYMS, PSCA, MARCKS, SOX9, MCM5, POP4, XBP1, GATM, TM4SF1, NUP62, TRIM16, XPO7, SERPINB5, MRPL12, IGFBP4, ST6GAL1, MAGED2, SORL1, TMEM97, CCNB2, IGF1R, CD24, IMP3, TSPYL5,
TIMM9
